# CPC005 HCC515 6H-fluorometholone-10.0

Organism: Homo sapiens
Source: Enrichr library LINCS L1000 Chem Pert
Set type: genes differentially expressed after treatment with a drug or compound
Resource: https://clue.io/

Up-regulated or higher (81):
ABCD3, ABHD2, ABR, ACAA2, ADGRG1, ADRA1A, ADRA2B, AHNAK, ANP32A, APBA1, APMAP, APOBEC3A, APOBEC3B, APOE, ARFIP1, ARID5B, ARMH3, ASB4, ATP2B1, ATP5PF, ATP6V1E1, B4GALT7, BBS4, BCAP29, BCL6,
BRD3OS, BTBD2, BTF3P11, C11orf71, CCDC59, CNOT8, COPZ2, CPNE6, CPOX, CTSE, CYP1A2, CYP51A1, CYTH1, DNAJA2, DRP2, EHD2, EID1, EIF5B, EPOR, EPS15, ERG, FAH, FRZB, FZD5, H4C4,
HAB1, HEMK1, HOXA11, HTR3A, IGHM, IGSF3, IL16, INF2, ITGB4, JMJD6, LAP3, LGI1, LOC100508797, MAP3K11, NFIB, NPHP4, NUBP2, OLFML1, PHC1, PLEKHH3, PRCP, PRDX1, RAB11FIP2, SMNDC1, SMYD3,
SNAP25, TAF4, TEAD3, TRIM13, WDR83OS, WIPF2

Down-regulated or lower (66):
- ASIC2 (acid sensing ion channel subunit 2)
- CALU (calumenin)
- ZNF862 (zinc finger protein 862)
- PRB1 (proline rich protein BstNI subfamily 1)
- CYSLTR2 (cysteinyl leukotriene receptor 2)
- CLN8 (CLN8 transmembrane ER and ERGIC protein)
- GGCX (gamma-glutamyl carboxylase)
- GPRASP3 (G protein-coupled receptor associated sorting protein family member 3)
- ATXN7L1 (ataxin 7 like 1)
- GOLPH3 (golgi phosphoprotein 3)
- TFAP2A (transcription factor AP-2 alpha)
- ADAR (adenosine deaminase RNA specific)
- PRDX6 (peroxiredoxin 6)
- CLN3 (CLN3 lysosomal/endosomal transmembrane protein, battenin)
- SOS2 (SOS Ras/Rho guanine nucleotide exchange factor 2)
- CPNE6 (copine 6)
- NUS1P3 (NUS1 pseudogene 3)
- GNA15 (G protein subunit alpha 15)
- DLEC1 (DLEC1 cilia and flagella associated protein)
- PLXNA1 (plexin A1)
- CACYBP (calcyclin binding protein)
- DNAJC4 (DnaJ heat shock protein family (Hsp40) member C4)
- PSMA2 (proteasome 20S subunit alpha 2)
- CD81 (CD81 molecule)
- ADCY2 (adenylate cyclase 2)
- TSPAN3 (tetraspanin 3)
- ZNF83 (zinc finger protein 83)
- CASKIN2 (CASK interacting protein 2)
- NQO2 (N-ribosyldihydronicotinamide:quinone dehydrogenase 2)
- ZNF821 (zinc finger protein 821)
- NR1H2 (nuclear receptor subfamily 1 group H member 2)
- HSD17B12 (hydroxysteroid 17-beta dehydrogenase 12)
- ZNF91 (zinc finger protein 91)
- DCAF8 (DDB1 and CUL4 associated factor 8)
- CARMIL1 (capping protein regulator and myosin 1 linker 1)
- PKP3 (plakophilin 3)
- CD84 (CD84 molecule)
- HDC (histidine decarboxylase)
- RECK (reversion inducing cysteine rich protein with kazal motifs)
- NPRL3 (NPR3 like, GATOR1 complex subunit)
- GDI2 (GDP dissociation inhibitor 2)
- PNMA2 (PNMA family member 2)
- CLCN7 (Cl-/H+ antiporter 7)
- AKIRIN2-AS1
- TMEM109 (transmembrane protein 109)
- EP300 (EP300 lysine acetyltransferase)
- ATP2C1 (ATPase secretory pathway Ca2+ transporting 1)
- CMKLR1 (chemerin chemokine-like receptor 1)
- ACSBG1 (acyl-CoA synthetase bubblegum family member 1)
- GFAP (glial fibrillary acidic protein)
- NALF2 (NALCN channel auxiliary factor 2)
- EPHA3 (EPH receptor A3)
- ABCG1 (ATP binding cassette subfamily G member 1)
- CRHR1 (corticotropin releasing hormone receptor 1)
- LAMB4 (laminin subunit beta 4)
- FDFT1 (farnesyl-diphosphate farnesyltransferase 1)
- CEP83 (centrosomal protein 83)
- DOCK6 (dedicator of cytokinesis 6)
- ANKRD12 (ankyrin repeat domain 12)
- CIB2 (calcium and integrin binding family member 2)
- CDKN2D (cyclin dependent kinase inhibitor 2D)
- DNAJC2 (DnaJ heat shock protein family (Hsp40) member C2)
- DNAH6 (dynein axonemal heavy chain 6)
- CLDN7 (claudin 7)
- SLC3A2 (solute carrier family 3 member 2)
- RAC2 (Rac family small GTPase 2)
